# LJP006 HS578T 24H-KIN001-043-0.37

Organism: Homo sapiens
Source: Enrichr library LINCS L1000 Chem Pert
Set type: genes differentially expressed after treatment with a drug or compound
Resource: https://clue.io/

Up-regulated or higher (56):
A2M, AHCY, ARL4C, BHLHE41, BST2, C1orf54, CA2, CAPN3, CCNE2, CFI, CHI3L1, CLIC5, CRABP2, CTSK, CXCL14, DACH1, DDIT4, ENPP2, ETV1, FAM162A, FBLN1, FZD7, GPM6B, GPNMB, HDAC9,
IL1R2, LEF1, LUM, MAF, MEIS2, MOXD1, MXRA5, NR2F1, OLFM4, OSBPL10, PEX11A, PIK3R1, PLEKHA5, PPL, PTN, PTPRZ1, RARRES1, RGL1, ROBO1, S100A8, S100A9, SLC5A3, SLIT2, SLPI, STXBP2,
TMEM45A, TMT1A, TNFRSF21, TNS3, TRAF3IP2, USP6NL

Down-regulated or lower (73):
ACOT9, ACTA2, ACTG2, AKT3, AMIGO2, ATP1B1, BID, C5AR1, CCL5, CCN1, CCN2, CCR7, CD55, CDC42EP3, CHIC2, CLDN3, CNN1, CXCL2, CXCL8, DDAH1, DKK1, EDN1, EFHD1, F2RL1, FERMT2,
FHL2, FILIP1L, G0S2, GADD45B, GARRE1, GBP1, IGFBP4, IL1B, IL7R, INHBA, KCNE4, KCNJ16, KLF2, LBH, LCK, LMCD1, MAP7, ME1, MT1E, MYBL1, MYLK, PAWR, PLCB4, PRSS23, RRAS2,
SERPINB2, SERPINB9, SERPINE1, SIK1, SLC25A4, SMARCA1, SMURF2, SRC, STAT1, SYNE1, TCIM, TFF3, TGFB1I1, THBS1, TNFAIP3, TNFRSF11B, TPM1, TRBC1, TUFT1, TXNRD1, UGDH, ZBTB18, ZEB1
